# K562 SORAFENIB TOSYLATE 100NM 24H

Organism: Homo sapiens
Source: Enrichr library Sciplex Drug Perturbation Signatures 2025
Set type: genes differentially expressed after treatment with a drug or compound
Resource: https://jaspar.elixir.no/

Up-regulated or higher (500):
ZHX3 EIF2AK1 LRP10 EPG5 UBE2H RAPGEF2 NCKAP5L SEC23A MAML1 SPAG9 TMEM131 SCAP CDK17 AFF4 CALU TTLL7 LTN1 PHF3 MED13L EMSY KCNMB3 MTDH ATL2 INTS7 PACS1
EXOC5 RAB6A PIK3CB SLC20A1 FRYL TM9SF2 DIP2A PEAK1 STK24 METAP2 MBD5 ATP6V0A1 RPL5 IGSF1 SIMC1 RBM10 MAP4K3 CAND1 DENND4A TUSC3 BRIP1 RTN4 ZNF518B VMP1 UBE2L3
PRKRIP1 HDAC4 ABI1 RIOK1 NPC1 ACVR2B SELENOO EDEM3 SPOP ALDH1A2 GNPDA1 XPR1 LRCH3 PACSIN2 SLC25A32 ERC1 VPS45 STAT3 RAB31 VPS41 NSRP1 RSPRY1 CLASP2 FUT8 SND1
SATB2 RIPOR3 PPM1E DENND4C VCL ELP4 MBOAT2 CARD6 KMT5B LRRC4B ARAP1 FAM222B SESN1 TALDO1 VEGFB RHAG EVI5 KPNA6 LRRC40 TMEM263 UBR3 PRDX5 LNX1 MFSD11 SYNJ2
CPED1 RYBP HS3ST3A1 NBAS LMNA ARFGEF1 SLC5A3 PIP5K1B TANGO2 UQCRH TRAPPC9 ZFP36L1 PDIA6 PDXK NR3C1 ZNF277 COMMD1 TBP NR2F2 RAB10 TNIK HSPG2 MAGOHB EIF2AK3 PTK2
SCN9A LTBP1 ARID4B OXSR1 INO80 CCNYL1 USP49 EIF4G3 UBR2 ANTXR2 ZFC3H1 CEP350 WDFY1 NFATC2IP DEPDC5 AGO1 ADARB1 CDCP1 SLCO2B1 INTS6L DSCAM STX5 FBXL20 CUX1 GPBP1
ORAI2 FOXJ3 HERC1 MYO19 CCNY RAD18 EIF3E ACYP2 RC3H1 AFTPH STXBP5 MAPK8IP3 ADAMTS3 DOCK2 MACROD1 PPP6R2 BLTP2 TUBGCP4 PTGES2 HIP1 LARS1 STAU2 SNX27 RABGAP1L DIAPH1
CD47 CDH12 CORO1C ADGRV1 NIPBL CFAP161 TMOD3 AP1S2 SAMD4A RPS21 EPS15 STRN3 BCAS3 RANBP2 PPP3CB GRB2 ITGB5 ANKS6 UNC13D ZDHHC14 SPDYA RABGAP1 TSC22D4 NFAT5 PRKAR1B
RAB3GAP2 USP32 TSPAN14 BICD1 TNRC6B SRPK2 MAP3K20 CAPN1 TFDP2 MACO1 RNF216 PPP1R12B RRP12 ZRANB2 PIGL DDX50 DCAF10 PHF21A PHF12 AAMDC RPL12 SLC25A37 TJP1 SUPT6H CFH
BTBD7 HS2ST1 ABL1 TNKS VPS33B NME7 MFAP1 PITHD1 RAB3GAP1 ANP32A KRT8 MBNL1 BMPR2 PCNT UVRAG DENR IKZF4 PRELID2 NEMF NDUFS1 TMEM65 SHTN1 RBMX NSUN6 RPRD1A
PLOD1 DIDO1 CALN1 EYA3 TTF1 ELF2 LLGL2 JARID2 NR2C2 RPS6KC1 SMYD2 FYCO1 CAMSAP2 SSBP3 SYNRG PMEPA1 HM13 RRBP1 NCALD EIF2S3 MARK3 CYSTM1 CEP95 ANKFY1 ABHD18
PSME3IP1 CNKSR3 GLG1 ZNF217 TAX1BP1 ABCA3 FYN SEL1L3 GSK3B KLHL20 NR6A1 ATP13A3 ATG4B GMEB1 SNRNP40 PARPBP HIPK3 USP6NL MFSD12 TOR1AIP2 MRS2 CAMKMT PSMD5 SASH1 GSE1
CSNK2A2 RNF145 SMYD3 LEMD3 LPIN1 PLEKHH2 WWP2 TBC1D4 SEC24D ZNF592 RICTOR TAB2 TNFRSF1B NSMCE2 ESRRB GOLGA4 TMEM41A LIMA1 SNRNP200 ZFAND3 FGD6 ANO6 TXNRD1 RALA EXOC4
EIF4EBP2 ANKS1A PCMT1 FTL UPF2 TUT4 GARRE1 PLCL1 ATG5 CDC42 GNGT1 MORF4L1 FNDC3A BAIAP2L1 SOX6 OTUD4 PLOD3 ADGRB3 LAMB1 RBL1 SSH2 ACVR1 EEF2 TTC17 RNASE3
FLNA ZBTB46 ZNF804B SPG7 CAVIN1 CCSER2 PARD3B ADAMTS14 UHMK1 UBE2K DNAJC1 PRAME HIPK2 UBE2V2 SNX4 RAB27B FAM13B FNIP2 PLIN3 INTS9 ARHGEF2 ANKRD17 LMTK2 BPTF PPP2R2D
RPL13A ARID3A RAP1A CHST11 TTC3 DCAF7 ZNF609 BNIP2 NMNAT1 MARK4 CARD11 LAPTM4B MAP3K2 MACF1 ATP6V0E1 MAD1L1 NBEAL1 MAN1A1 PIK3C2A TTC9C CBFB AK3 TCF20 FBXO11 VPS13A
CLCN3 EHBP1 PEX6 KIF13A DIP2B KEL ANK1 MOCOS KCMF1 KIF13B GOLM2 AP3D1 TBC1D22A TARS1 CREB1 PARP4 LMBR1 KAZN PTPN4 UBQLN1 AIG1 HIRA CLASP1 PDSS2 ADAM10
YES1 SRSF10 RERE PROC EGFL8 SLMAP THRAP3 BAIAP2 PI4KA RINT1 RBBP5 AHI1 EGF MPRIP GPC5 GBE1 DCAF6 ABCC1 STT3B KIF18A NF1 BAZ2B STRN RAB1A ZNRF2
SPCS2 ARHGAP42 FOXN2 ACER3 ATP11C TOM1L2 UBE3C SS18L1 DLAT KYAT1 ANK3 MFGE8 PRCC FURIN SEC22A ZCCHC7 INPP5B MNAT1 NEK7 SLC38A12 ENSA MYO9B ABCC4 NUP153 SPATS2
PPP4C ACIN1 SAMD8 GTF2I PRKCA SORCS1 RBM6 ZFR HSPA4 UBAP1 MON2 CREB3L2 KIF5B SLC39A6 LARP1 SRSF11 CARS1 NFYA EP300 ZNF440 KDM5C ARHGAP11B GATAD1 ACTR2 FBH1

Down-regulated or lower (498):
ABHD3, ABL2, ACACA, ACBD3, ACBD6, ACO2, ACSL4, ACTN4, ACTR3B, ADNP, AFF1, AFG3L2, AGL, AHCYL1, ALDOC, ALG13, ANAPC5, ANKIB1, ANKLE2, ANKRD11, ANKRD27, AOPEP, AP3B1, ARB2A, ARHGAP18,
ARHGAP24, ARHGEF12, ARID1B, ARL15, ARPC2, ASF1B, ASPM, ATAD5, ATF5, ATP11B, ATP2A2, ATP5F1A, AVL9, B2M, BCL2L1, BDP1, BLTP3A, BMP2K, BOD1L1, BRAF, BRCA1, BRCA2, BRD4, BRIX1, BSG,
BTBD1, BTRC, BZW2, CALR, CANX, CAPNS1, CCAR1, CCDC57, CCNI, CD84, CDCA2, CDK6, CDR2, CENPE, CEP192, CERT1, CFDP1, CHD7, CHLSN, CKAP2, CLIC4, CLIP1, CNOT10, CNTRL, COMT,
COPG2, COX6C, COX8A, CPEB4, CR1L, CRPPA, CSNK1A1, CTDSPL2, CTNNA1, CUL5, CWF19L2, CYRIB, DAPK1, DARS1, DCAKD, DCTN2, DDX46, DHCR24, DHX30, DHX9, DIS3L2, DLGAP3, DLK1, DNA2, DNAJC11,
DNAJC2, DNMT1, DSG2, E2F3, EGLN1, EIF2B3, EIF3B, EIF4B, EIF4E, EIF4G2, EIF5B, ELOVL5, ELOVL6, EML2, ENO1, ENOX2, ERI3, ETV6, EVL, FAF1, FAM120A, FAM168B, FARS2, FASN, FBXL13,
FBXO17, FBXW7, FCHSD2, FER, FGGY, FKBP5, FLNC, FLT1, FNDC3B, FOXK1, FOXRED2, FZR1, GAB3, GABRG3, GAPDH, GFOD1, GFPT1, GLO1, GLUL, GMDS, GNA13, GNAQ, GNAS, GNL2, GOLGA2,
GPHN, GPHRA, GRSF1, GSTCD, GTF2IRD1, GTF3C4, HACD3, HACE1, HBA1, HBE1, HBG1, HBG2, HBZ, HDLBP, HEATR1, HERC2, HMGA1, HMGB1, HNRNPD, HNRNPK, HNRNPU, HPCAL1, HSP90AA1, HSP90B1, HSPA8,
HSPA9, HSPB1, ICA1, IGF2BP2, ILRUN, IMMP2L, IQGAP2, IREB2, ITSN2, JADE1, JAK2, JPT1, KCNQ5, KHDC4, KIDINS220, KIF14, KIF2A, KIF2C, KNL1, KNTC1, KPNB1, KRIT1, LAPTM5, LARP4, LBR,
LDAH, LDHB, LDLR, LOC112694756, LRBA, LRP12, LRRC8B, LSG1, LYRM4, MAP1B, MAPK1, MAPK6, MAPRE1, MARCHF5, MARCHF6, MASTL, MCM4, MDK, MECP2, MECR, MED12, MED13, MEIOB, MICAL2, MICU2,
MINDY2, MKI67, MLLT10, MMS19, MSH3, MTCL2, MTF2, MTHFR, MTR, MTREX, MUSK, MVD, MYCBP2, MYO16, MYO18B, MYO9A, NAA25, NCAM2, NCAPD2, NDUFAF2, NDUFAF6, NFE2L2, NFX1, NIBAN1, NLRP1,
NOL10, NPLOC4, NQO2, NRF1, NSD1, NSD2, NUCKS1, NUDC, NUDT4, NUP107, NUP210, NUSAP1, OCIAD1, OGA, P4HA1, P4HB, PA2G4, PABPC1, PARP1, PCDH9, PCM1, PCSK6, PDCD10, PDIA3, PDZD8,
PHACTR4, PHF14, PIAS1, PICALM, PKIB, PLEKHA5, POGZ, POLA1, POLE2, POLR1A, POM121C, PPIB, PPM1F, PPP1R21, PPP2R5C, PPP2R5E, PRKCB, PRKCSH, PRKDC, PRPF40A, PRR14L, PRRC2B, PRRC2C, PSMA1, PSMA2,
PTBP1, PTDSS2, PTH2R, PTP4A2, PUM1, R3HDM1, RAB11FIP1, RACK1, RAD51B, RALGAPA1, RANBP3, RARS2, RBM26, RBSN, RCC2, RELN, RESF1, REST, REV3L, RHBDD1, RHBDD2, RHEB, RHOA, RHOH, RHOT1,
RNF115, RNF168, RNPEP, RORA, RPF2, RPL11, RPL15, RPL19, RPL28, RPL30, RPL35A, RPL7, RPLP0, RPLP1, RPLP2, RPS12, RPS14, RPS16, RPS18, RPS2, RPS5, RPS6, RPS8, RPSA, RRAS2,
RREB1, RRP15, RSBN1L, RSRC1, RUFY2, SAMSN1, SCAF11, SCAF8, SCARB1, SCD, SCFD2, SCLT1, SCMH1, SEC61A1, SEC63, SEMA3A, SENP6, SEPTIN11, SERBP1, SERP1, SESN2, SET, SETD2, SHLD1, SHPRH,
SIL1, SIN3A, SLC1A5, SLC25A1, SLC25A2, SLC25A21, SLC25A24, SLC2A3, SLC38A1, SLC6A8, SLTM, SMAD2, SMARCA4, SMC1A, SMC6, SMCHD1, SMIM44, SNRPA, SNRPD2, SOS1, SPCS3, SPG11, SPIDR, SPIRE1, SRBD1,
SREBF2, SRP72, SRPK1, SRRM1, SRRM2, SRSF4, SRSF7, SSR1, SSX2IP, STAG2, STAMBP, STAT5B, STAU1, STRBP, STX2, SYNGR2, TAC4, TAF1, TAF15, TAF3, TANC2, TANGO6, TAOK1, TAOK3, TAPBP,
TASP1, TBC1D5, TBL1X, TCERG1, TEAD1, TEC, TENM1, TEX10, TFCP2, TGFBR3, TGOLN2, TIMP1, TLK1, TLN1, TM9SF4, TMC6, TMED8, TMEM131L, TMEM135, TMEM164, TMEM245, TMSB10, TNPO3, TOP2A, TOR1B,
TPI1, TRA2A, TRAK1, TRIM28, TRPC4AP, TTC7B, TXNIP, TYW1, TYW1B, UBAC2, UBC, UBR4, UBR5, UBTF, UCK2, UGGT2, UPF3A, USO1, USP14, USP24, USP34, USP37, VIM, VPS13B, VTA1,
WASF2, WDR33, WDR7, WRN, WSB1, WWC2, XIAP, XPO1, XPO4, XRCC5, YTHDC2, YWHAB, YWHAE, ZBTB11, ZFPM2, ZKSCAN1, ZNF318, ZNF496, ZNF586, ZNF706, ZNF850, ZNRF3, ZRANB3
